androsterone
Homo sapiens, DSigDB

Evidence: expression signature from Connectivity Map microarrays

Down in HL60 cells (2):
RETREG2 SMARCC1

Up in HL60 cells (4):
CD46, DDX3X, ERG28, NXT2

Down in MCF7 cells (2):
BAX, GINS4
